Organism: Homo sapiens
Source: Harmonizome dataset LINCS L1000 CMAP CRISPR Knockout Consensus Signatures
Set type: gene perturbation
Association: gene-gene associations by differential expression of gene A following perturbation of gene B
Measurement: gene expression by L1000 assay

Increased expression (250):
LCN2, CXCL8, CXCL1, BMP4, MBOAT7, S100A11, CLEC11A, XIC, STK10, CHAC1, CYBA, PDZK1IP1, AKAP12, CXCL5, LRRFIP1, HSPA1A, KLK11, TSPYL5, ZMAT3, ANKRD11, MICAL1, TFPI2, CXCL2, NUDT9, CEBPB,
PLK2, TCN1, SERINC5, CLTB, S100A12, TGFA, HNRNPH1, HERPUD1, SPRR3, HSPB1, GNAI1, RRS1, AFF1, ZNF91, RRAGD, ZNF721, MMP1, LTBP2, ZNF160, DHRS2, KLF2, UGCG, MLXIP, LILRA2, ANXA3,
NR2F2, ATP8B1, SLC19A2, SFRP1, CRISPLD2, CD81, ECM1, CASP2, EFHD2, EIF5A, RAD23B, BRD2, HSPB8, HMOX1, PXDN, RBM34, MKNK2, STEAP1, CDKN1A, HAUS2, RND3, RGS4, CDH2, SLC1A1, SLC38A2,
CSF3R, ALDH2, CXCL3, ERAP2, STK38, NEAT1, KIF5C, SFXN1, TSC22D2, TENT5A, RNF167, DNTT, VCL, GLTP, G0S2, TM9SF3, BMP2, RAP2B, ASCL1, QPCT, LIPG, FOSB, RHCG, DEFB4A, TBC1D4,
CAPG, PIK3CD, KANK1, SYNE1, AHNAK, AMDHD2, PLIN3, SMURF2, FCN1, GOLGA8A, CDV3, FLNA, KLK10, NOTCH2NLA, TNFAIP2, REG1A, FAM111A, TPBG, KDM5A, NOP56, VLDLR, MUC1, PPP3R1, CALCA, THOC2,
ERP29, PLAAT3, CFD, SLC25A14, EIF5B, KCNJ15, LAT2, LAMP5, NBPF10, C7, GRB14, CRK, ALCAM, HSPA5, MED13L, PALLD, FBP1, GATAD2A, ARID4A, PRR11, MAMLD1, PCDH9, PTCH1, SPON2, AEBP1,
TNFSF13, IFI6, FBXW12, LRCH4, ZMYND8, CTBP2, ESR1, HEXB, ARPC5L, CTNNB1, PYCARD, PI3, CHST11, CUL3, FBXW7, FLRT3, PHLDA1, STXBP2, DKK1, DDX21, NSG1, GLDC, KAZN, STIMATE, IL6ST,
HOXC6, ALDH1A3, CRABP2, NPM1, HAS2, CASP7, CXCL12, RPL36AL, INSR, DHCR24, MBL2, CAPN1, BBX, TAOK3, TRIM16, ACSL1, INPP4B, AOX1, CXCL6, CCNG1, SLC2A3, MID1IP1, SERPINB2, ARHGAP26, SHOC2,
CHORDC1, COL1A1, PDIA3, IKZF1, ADCY9, PEBP1, GULP1, GNPTAB, RPS26, SUSD6, CFP, CDC42SE1, GAS6, SOX2, NT5E, DSTN, PTPN13, ANXA6, SH3BP4, SCAND1, SLC35D1, PTK2B, GALNT3, ZCCHC8, MFSD1,
SLC39A6, CD9, SLC6A14, METRN, PRKCB, DDIT3, ITM2C, NBEAL2, IGFBP5, RARRES1, CUX1, IGFBP6, EDEM1, ATP6V1G1, SERPINB4, PCNA, ZCCHC14, PODXL, ZKSCAN1, VPS4B, TIGAR, NCK2, RBM47, SNCA, TMX4

Decreased expression (250):
SELENOP CXCL10 RGCC RPS4Y1 CXCL13 ENPP2 A2M RNASE1 AKR1C3 ARNT2 CD40 SERPINI1 CHN1 CXCL9 TIMP3 RTN1 DNAJA3 GRB7 C1QA GJA1 SLC26A3 PCK1 AQP1 CXCL11 KRT17
BTG3 SLC16A1 KRT5 DEPP1 CHI3L1 HNMT FABP1 SCRG1 COL15A1 KRT14 CPE CXCL14 ZNF395 PRSS21 SOX9 EGR2 PLA2G4A GBP1 TFAP2A CCL19 VCAM1 EFNA1 FGG DUSP2 EGLN3
LCP1 TM4SF1 CD69 CHKB IDO1 CP ADAMDEC1 TSPAN7 GIMAP6 INHBB COL4A5 ALB LAPTM4B MEP1A SAMSN1 AGT RAPGEF5 AZGP1 CKS1B SNAP25 SHC1 FGFR3 ORC1 PSMD10 C1QB
SPRED2 AKR1C1 AKR1C2 SRGN DHRS11 DMD TOX3 ILF2 ADO FKBP4 GIMAP4 SLC6A8 SIRT3 COLEC12 EIF1AY UXT ACKR3 BEX1 PDZD2 TUBB2A SKP1 APOH NNMT SCGB1D2 FGB
MDK CD93 KCNN4 CPA3 APOB RANBP1 RCAN2 GABRE HCRT PTHLH IL17RB GRIA2 MARCHF1 SCGB2A2 F3 VPS72 HK1 PTGER4 AFP APOC3 COL4A6 CCNB1 CD86 DCLK1 PEA15
DAXX MAOA MEX3D ACTA2 CPB2 HEY1 PEG10 AIM2 DIPK1A MAF SIK1 CLIC2 S100A2 SPRY1 CNN3 PDE2A VWF GPC3 TRAPPC3 OGFOD3 GARS1 LGALS2 NDFIP1 SI MYBPC1
SLC2A5 LMO3 HLA-DQA1 FGA PCOLCE JCHAIN NES UGT2B17 SDC2 SERPINF1 FGFR2 CCR5 RUBCNL AKR1B10 NEDD9 GPR88 SPON1 ORM1 TSC22D1 FABP4 CLDND1 NXT2 CCR7 MTUS1 LAMA4
SCGB2A1 CSF2RB RGS13 PIP TCF4 CDH5 MKNK1 PTPN7 MAP3K8 PPA1 CPQ ACO2 CDKN2C CD52 DCTPP1 CHN2 ARPP19 SELE PLEKHF2 LYPLA1 TUBB2B RTN2 NIPSNAP2 ACSL4 COL3A1
TENT4A RPA3 HEPH EFHD1 RBX1 GRAMD2B CCL8 HSD17B2 APLP2 APOBEC3G PLPP3 CCL4 TSPAN6 HILPDA EMX2 EIF2AK2 LRRC15 CLCA1 SRI SNRNP25 SLC1A3 TMEM176B CX3CL1 PCLO TMSB15A
AHNAK2 UQCRC2 PEX19 ID1 PSMB3 NID1 PLPPR1 BIRC5 GFAP CHD1L UBE2J1 CD209 ENTPD1 DAP ZNF33B NDUFA6 WDR70 FMO5 EAF2 C3 HINT1 C1orf115 ENO1 SUB1 CYBRD1

Set: AOC3
amine oxidase, copper containing 3. This gene encodes a member of the semicarbazide-sensitive amine oxidase family. Copper amine oxidases catalyze the oxidative conversion of amines to aldehydes in the presence of copper and quinone cofactor. The encoded protein is localized to the cell surface, has adhesive properties as well as monoamine oxidase activity, and may be involved in leukocyte trafficking. Alterations in levels of the encoded protein may be associated with many diseases, including diabetes mellitus. A pseudogene of this gene has been described and is located approximately 9-kb downstream on the same chromosome. Alternative splicing results in multiple transcript variants. [provided by RefSeq, Apr 2013] (NCBI Entrez Gene Database, 8639)
Link: https://ncbi.nlm.nih.gov/gene/8639
